# Genes Down-Regulated In Expression In Striatal Cells Of HdhQ109 HD Mice GSE42107

Organism: Mus musculus
Source: Enrichr library HDSigDB Mouse 2021
Set type: gene signatures collected for Huntington's disease research
Resource: https://www.hdinhd.org/

Genes (746):
Abat Abca1 Abca2 Abca3 Abcb7 Abcb9 Abcc9 Abcd1 Abcg5 Ablim3 Acaa2 Acin1 Acsf2 Acsl4 Actn4 Adad2 Adam33 Adamts2 Adamts5 Adat1 Adgrv1 Adh7 Aff4 Ahnak Aifm3
Akap10 Akt2 Aldh1a3 Alg6 Alpk1 Ambra1 Amd1 Amot Anapc10 Angpt1 Ankrd11 Ankrd33b Ankrd60 Anks1b Anxa13 Ap1s3 Ap2b1 Apip Arfgap2 Arhgap24 Arhgap25 Arid3b Arl11 Arpc1a Asb2
Asb6 Asl Atoh7 Atp2b2 Atp6v0d1 Atp7b Atxn7l3 Avl9 Avpi1 B3galt1 B3galt2 B3gnt5 B3gnt9 Bag2 Batf Bbc3 Bbs1 Bbs7 Bcat2 Bfar Blnk Bloc1s6 Bmpr1b Bola2 Bpifb6
Brat1 Bzw2 Cacfd1 Cachd1 Cacna2d3 Calhm5 Camsap1 Cap1 Cbr1 Cby2 Ccdc182 Ccdc186 Ccdc50 Ccdc57 Ccdc63 Ccdc88b Cd2ap Cdc40 Cdh11 Cdh13 Cdh24 Ceacam2 Celsr1 Celsr2 Cenpo
Cenpq Cenpt Cep41 Cfap44 Cfap58 Cfap91 Cfdp1 Cfhr2 Cgn Chmp2a Chmp4b Chn1 Chrna3 Chst12 Cib1 Cklf Ckm Clasp2 Clip1 Clip3 Clpb Clrn3 Clspn Cmtr1 Cnbp
Cnot2 Cnot6 Cnot8 Cnot9 Cnpy3 Col14a1 Col27a1 Col7a1 Cope Cox15 Cox8c Cpeb4 Cplx3 Cracr2b Crct1 Crhr1 Crlf3 Crls1 Cryba4 Crygs Csf3r Ctnna2 Ctns Ctu1 Cul1
Cul3 Cxcl13 Cxcl9 Cyb5rl Cyth1 Cyth3 Dagla Dazl Dcdc2c Dcp1a Dcun1d5 Ddx10 Ddx51 Defa31 Depp1 Derl2 Des Dffb Dgka Dgke Dhx9 Dido1 Dlg3 Dmkn Dnaja3
Dnajb13 Dnajc16 Dnajc17 Doc2a Dock7 Dohh Dpagt1 Dpep1 Dpy30 Drd2 Dsg4 Dtwd1 Dus4l Dusp18 E2f1 E2f6 Eaf2 Echdc3 Eci3 Eda2r Efcab14 Efnb1 Egr2 Eif2a Eif2b4
Elf2 Elmo1 Elmo2 Eml6 Enpp4 Epg5 Epor Epsti1 Eya1 Faah Fads2 Fam110d Fam120c Fam76a Fam89b Farp1 Fastkd3 Fbxl17 Fbxo45 Fbxo46 Fbxw9 Fchsd2 Fgd5 Fgf10 Fgfbp1
Fgfr2 Fhl5 Fhod3 Flrt3 Fnbp4 Folh1 Fosl2 Foxj1 Foxk1 Fpr1 Fryl Gabrb3 Gabrg2 Galc Gale Galnt18 Galnt6 Gata1 Gdnf Gemin7 Get3 Gimap3 Gin1 Gmppa Gmppb
Gnpda1 Golt1b Gpr162 Gpx5 Grhpr Grik3 Grm8 Grpr Grtp1 Gss Gsto2 Gtpbp1 Gtsf1 Gucy1b2 H2ac23 Habp2 Hdgf Hibch Hic1 Hid1 Hmg20b Hmgn3 Hnf4a Hnf4g Homez
Hoxb3 Hoxb9 Hoxd13 Hscb Hsfy2 Hspa12a Htr2b Idh2 Ido1 Ids Ier3 Ier3ip1 Ifitm1 Ifna14 Ifnar2 Ifnlr1 Ift38 Ift74 Igbp1 Igf2 Igsf10 Igsf21 Igsf23 Igsf6 Il9r
Ilrun Impact Inafm1 Inka1 Ipo9 Ippk Irak3 Irgq Irs4 Irx5 Itih5 Iws1 Jade2 Jak3 Jdp2 Josd2 Kat14 Katna1 Kazn Kcmf1 Kcne3 Kcnh5 Kcnk9 Kcnn1 Kcns1
Kdm1a Kdm8 Kif21b Kifbp Klf11 Klf4 Klhl9 Klrk1 Kmt5a Kndc1 Krit1 Lama4 Lama5 Lamb1 Lamp3 Larp1 Lat2 Lbh Ldhb Lect2 Lep Lgals6 Lias Lif Lipe
Lmo1 Loxl2 Lrg1 Lrrcc1 Lsm1 Lsm2 Ltbp1 Lypd8 Mad2l1bp Mageb4 Map3k15 Marchf7 Matn1 Mbtps2 Mc4r Mchr1 Mcph1 Mdm2 Med28 Medag Megf9 Mep1a Mep1b Mettl3 Mex3b
Mgat5 Mgl2 Mgme1 Mib1 Micall2 Micu3 Mlh3 Mllt3 Mlst8 Mmab Mmp25 Mob3c Mosmo Mospd3 Mov10 Mpi Mpl Mrpl23 Msantd2 Msn Mtch2 Mthfsd Mtmr3 Mvb12a Mxi1
Mydgf Myo3b Myo9a Myo9b Myot Myt1l N4bp3 Naa38 Nadsyn1 Nagk Nagpa Nbeal1 Nbn Ncaph2 Ncor1 Ndufs3 Necab3 Nek1 Nek8 Nfrkb Nin Nipal2 Nkx1-2 Nlgn2 Notch3
Noxred1 Npr3 Nprl2 Nsd2 Nsl1 Nsmaf Nucks1 Nudt9 Numbl Nwd1 Nxf7 Oaf Odad4 Ogfrl1 Ogt Oip5 Ola1 Opa1 Osbp Ovca2 P2rx1 P2ry6 Pam Pan2 Pank2
Paqr4 Parp11 Parp3 Parp8 Pcdh8 Pcdhga8 Pced1b Pcnx4 Pdcd6 Pde10a Pdlim1 Pdyn Pdzd2 Pdzrn4 Pex11a Pex5l Pfdn1 Pfdn5 Pfpl Pgc Pglyrp4 Pgp Phf20 Phf20l1 Phip
Pik3r4 Pinlyp Pipox Pja2 Pklr Pkn1 Pkp4 Plcg2 Plekhf2 Plekhg3 Plpp3 Plppr5 Pls3 Pmpcb Pnisr Pnoc Polr3b Ppcdc Ppil1 Ppip5k1 Ppip5k2 Ppp1cc Ppp1r2 Ppp4c Ppp4r4
Prdx5 Prex2 Prkar2b Prkcg Prkdc Proca1 Pros1 Prpf3 Prr15 Prss33 Pten Ptgir Ptgs1 Ptp4a2 Ptpmt1 Ptpn22 Rab17 Rab4b Rab6a Rab8a Rabgap1l Rad51ap1 Rad51ap2 Ralgapa1 Rap2a
Rapgefl1 Rasef Rasl10a Rasl11a Rbbp4 Rbm38 Rbm7 Rbm8a2 Rbpj Rccd1 Rchy1 Rdh13 Relt Reps2 Ret Retn Rexo4 Rftn1 Rfx3 Rgp1 Rgs3 Rhbdd2 Rhd Rhot2 Rit1
Rita1 Rmnd5b Rnf150 Rnf167 Rnf19a Rnf2 Rnf212 Ror2 Rpgrip1 Rpl27a Rpl34 Rps6ka5 Rtn4r Rusc1 S1pr3 S1pr4 Sack1f Sall4 Sccpdh Scgn Scn2a Scn3b Scn9a Sctr Sdc1
Sdcbp2 Sdhaf4 Selenbp1 Sema5b Septin7 Serinc2 Serp1 Serpinc1 Setd5 Sf3b2 Sfr1 Sfxn1 Sgsh Sh2d7 Sh3rf3 Shcbp1 Shq1 Sipa1l2 Skp2 Slc12a6 Slc13a4 Slc17a1 Slc22a12 Slc24a5 Slc2a4
Slc35d1 Slc35f3 Slc38a9 Slc43a3 Slc48a1 Slc4a1ap Slc4a9 Slc60a1 Slc6a8 Slf1 Slmap Smad1 Smagp Smc2 Smg9 Smim8 Smndc1 Smox Smyd5 Snrnp27 Snx13 Snx31 Sox2 Spata9 Spc25
Spring1 Sprr2d Spry1 Sptbn1 Sptssa Srd5a1 St14 Stambpl1 Stard8 Stat3 Stk31 Stk32b Strip1 Stt3a Stxbp5l Stxbp6 Suco Sulf1 Sult1e1 Sumo3 Surf1 Sv2c Svil Syap1 Synj2bp
Syp Syt7 Tab1 Taf1 Tasor Tbc1d4 Tbccd1 Tbxas1 Tceal8 Tcf7l2 Tdrd1 Tek Tert Tex12 Tex46 Thap4 Tial1 Ticam1 Timm44 Timm50 Timp2 Tipin Tjap1 Tle4 Tmc5
Tmed3 Tmem14c Tmem229a Tmem69 Tmtc3 Tnfrsf8 Tnfsf13b Tnks Tnpo1 Tpst1 Traf3 Trappc2b Trappc6a Trappc6b Trib3 Trim35 Trim61 Trim65 Trim69 Trpc4 Trpt1 Tspan12 Tspan33 Tspyl1 Ttyh3
Tubgcp3 Tuft1 Twnk Tyk2 Ube2l6 Ubl4b Ubxn8 Ucn Ucp2 Unc79 Uncx Upp1 Uqcr11 Usp53 Vamp1 Vapa Vat1 Vav2 Vps33a Vps37c Vps45 Wdr18 Wdr27 Wdr70 Wiz
Wnt4 Wnt7a Wrnip1 Xpa Yeats2 Yipf1 Ythdf3 Ywhab Zbtb22 Zc3h14 Zcchc3 Zdhhc20 Zdhhc24 Zfp1 Zfp2 Zic1 Zmat2 Zmym1 Znhit3 Znrf4 Zswim3

Study: GSE42107
